# GSE248858 4 V 2 TCPOBOP MOUSE

Organism: Mus musculus
Source: Enrichr library RummaGEO DrugPerturbations 2025
Set type: genes differentially expressed after treatment with a drug or compound
Resource: https://rummageo.com/

Up-regulated or higher (369):
Smarca2, Ppfibp1, Clic1, Sptan1, Sod3, Macf1, Sorbs1, Olah, Fez2, Samd4, Bpifa1, Nrg1, Sox4, Zfp106, Luzp1, Limch1, Ifngr2, Gdf15, Shisa5, Cep170, Ppic, Ect2, Sesn3, Fzd10, Arl8a,
Zfp316, Tlnrd1, Pak3, Cyfip2, Atr, Dclre1c, Maged2, Ackr2, Fbxl14, Ncapg2, Gprin3, Tnfrsf11b, S1pr2, Olfml3, Dapk2, Gas2l3, Cep350, Ackr5, Add2, Sertm1, Grb14, Nup205, Ifnar2, Igfbp3, Slc23a2,
Pkp1, Mfge8, Osbpl3, Plin3, Mcm3, Phlpp1, Gpx4, Dab2ip, Adamts1, Rassf8, Epb41l2, Tctn2, Tut4, Kbtbd13, Smpd3, Zfp608, Prpf19, Bmp6, Colec11, Flnb, Col5a2, Gab2, Galnt15, Syt14, Igfbp7,
Gypc, Cdkn2c, Map3k20, Col14a1, Ankfy1, Ace, Map4k4, Smim45, Plxna2, Gstt1, Hsd17b14, Cblc, Irs2, Gnai2, Dyrk1a, Klf12, Abcc4, Prss8, Cap1, Ccdc80, Anxa2, Ccdc3, Art4, Pdgfa, Pcdhgc3, Cyp39a1,
Sytl5, Rnd3, Degs1, Sdcbp2, Amot, Mmp24, Arhgef7, Slc6a8, Nedd9, Blm, Eng, Sidt1, Asrgl1, Stk4, Aspm, Stk35, Zc3h7b, Ccdc93, Stim1, Tmem43, Plk2, Tmprss4, Lamp5, Abcc3, Sptbn2,
Stil, Chst14, Fam110c, Icam2, Fyb2, Tprg1l, Bahd1, Cx3cr1, Pof1b, Cd151, Fbn1, Kmt5a, Plxnd1, Clcf1, Cdc42bpa, Filip1, Cd34, Clec1a, Gucy2c, Tfcp2l1, Tgfbr2, P2rx4, Or51f1, Arhgap36, Scn5a,
Lratd1, Tpm4, Pea15a, Cdkn2b, Reep1, Adamts2, Sack1d, Cdrt4, Npc1l1, Ncoa7, Mcam, Cep70, Slc66a3, Kif16b, Tie1, Plec, Slc45a4, C3ar1, Meis1, Map2, B3gnt2, Ets2, Ppp2r2c, Arpp19, Adamtsl1,
Pygl, Timp3, Gnptab, Sgpl1, Acbd7, Ptpra, Sptbn1, Mapk3, Eps8, Gadd45b, Clec14a, Tcaf1, Add1, Vim, Fcrl2, Cldn23, Dock8, Ptges, Prom1, Hmgcl, Pla2g12a, A4gnt, Cpxm1, Exosc8, Ebf4,
Synj2, Mknk2, Vwf, Wif1, Sorcs3, Fam171a1, Rps27a, Tex36, Josd1, Oit3, Fbln5, Hunk, Adgrg6, Tnfrsf1a, Prss23, Gusb, Cdh5, Ntn4, Art3, Ccnd1, Man2b2, Ccnb1, Slc43a2, Crtap, Htra1,
Dll4, Msantd7, Myo9a, Dbn1, Thbs1, Lrrc8b, Plvap, Stbd1, Eepd1, Myo18a, Tmeff2, Pecam1, Jazf1, Tmprss7, Mybl1, Cdca8, Aak1, Nebl, Slc49a3, Tmem184b, Lama4, Lrrc24, Tlr2, Galnt10, Syt5,
Mmrn1, Col3a1, Marcks, Nalf2, Ddx4, Col1a2, Ch25h, Kif20b, Mpp1, Esm1, Ckap2, Large2, Arhgap31, Prkaca, St3gal2, Src, Efnb1, Kcnj3, Anxa5, Agl, Pigp, Ckap2l, Apoa4, Sema6a, Eda2r, Chst7,
Bdkrb2, Endod1, Mecom, Pla2g6, Tkfc, Pcdh7, Spire2, Duox1, Ddit4l, Mki67, Cdc42se2, Gpc6, Nckap1, Niban2, Adamts12, Cdk1, Mtmr11, Ptpn14, Col16a1, Cenpf, Rcn2, Adss1, Lama2, Ecscr, Klhl1,
Patj, Racgap1, Ptch2, Arhgef38, Duoxa2, Hao2, Prdm14, Efnb2, Snn, Tpm1, Ncaph, Col1a1, Trim37, Fndc5, B4galt2, Svil, Hexb, Dlgap2, Meig1, Gdf6, Atp2b2, Rbfox1, Arhgap11a, Nup214, Cds2,
Ltbp4, Vps35l, Bsn, Spag9, Lamc1, Arg2, Vwc2l, Frzb, Spring1, Gna14, Dusp8, Notch2, Tnnt3, Msn, Usp43, Lamtor1, Pik3cb, Col4a1, Scgb1c1, Tmem271rt, Jun, Tnfrsf12a, Tmem140, Fmnl2, Sqstm1,
Tbc1d9b, Ctdsp2, Afap1l1, Swsap1, Ccdc120, Lsm10, Cd36, Rab3d, Myo15b, Pde4d, Lonp1, Prss16, Mmp12, Tc2n, Chst2, Mms22l, Pcolce

Down-regulated or lower (104):
Saa4 Ublcp1 Fgl1 Qrich1 Sfpq Or10c1 Gpr12 Raph1 Ppme1 Slco2a1 Notum Lsm12 Ubqln4 Hars2 Gemin2 Mvd Ube2e2 Itih3 Zbtb8a Erp27 Atpaf2 Slc25a43 Fam3d Slc22a3 ZNF23
Fam161b Vma22 Wipi1 Pik3r1 Tshz2 Tex29 Ccdc25 Klhl31 Bmp1 Pipox Palld Col24a1 Mtus1 Ankrd10 Pllp Susd4 Aars1 Rhot1 Fbxo22 Oat Zbtb18 Avpr1a Tspan33 Clvs1 Gabra2
Rnase4 Mief2 Ints7 Zap70 Jtb Slc35e3 Irak1bp1 Slc17a3 Ddx46 Rai14 Shb Stpg2 Prkab1 OR1I1 Capn8 Scgb3a1 Pdilt Nnmt Sox30 Dhrs1 Olfm1 Tcf7l1 Farp1 Glul Hyal1
Hal Naa16 Ltv1 Cpox Spmap1 Npm2 Onecut2 Ang Slc1a2 Hapln4 Kcnab1 Nuggc Tincr Hip1r Yars1 Pax8 Prodh2 Ncbp3 Lef1 Mrpl18 Tra2b Ap1ar Med17 Snap91 Sdr9c7
Casd1 Col13a1 Mief1 Tmem87a

Study: GSE248858
